LJP006 BT20 24H-AT-7519-1.11
Homo sapiens, Enrichr library LINCS L1000 Chem Pert

Set type: genes differentially expressed after treatment with a drug or compound
Resource: https://clue.io/

Up-regulated or higher (107):
- AHSG (alpha 2-HS glycoprotein)
- ALB (albumin)
- ALDH5A1 (aldehyde dehydrogenase 5 family member A1)
- AMBP (alpha-1-microglobulin/bikunin precursor)
- ANPEP (alanyl aminopeptidase, membrane)
- AQP9 (aquaporin 9)
- ASNS (asparagine synthetase (glutamine-hydrolyzing))
- ASPN (asporin)
- ATP2B1 (ATPase plasma membrane Ca2+ transporting 1)
- AZGP1 (alpha-2-glycoprotein 1, zinc-binding)
- AZU1 (azurocidin 1)
- BCAT1 (branched chain amino acid transaminase 1)
- BCL2A1 (BCL2 related protein A1)
- BHLHE40 (basic helix-loop-helix family member e40)
- BTG3 (BTG anti-proliferation factor 3)
- C3AR1 (complement C3a receptor 1)
- C5AR1 (complement C5a receptor 1)
- CCL20 (C-C motif chemokine ligand 20)
- CCN2 (cellular communication network factor 2)
- CD74 (CD74 molecule)
- CFB (complement factor B)
- CHI3L1 (chitinase 3 like 1)
- COL11A1 (collagen type XI alpha 1 chain)
- COL5A2 (collagen type V alpha 2 chain)
- COL6A3 (collagen type VI alpha 3 chain)
- CPD (carboxypeptidase D)
- CPE (carboxypeptidase E)
- CXCL8 (C-X-C motif chemokine ligand 8)
- CYP2J2 (cytochrome P450 family 2 subfamily J member 2)
- CYP51A1 (cytochrome P450 family 51 subfamily A member 1)
- DEFA4 (defensin alpha 4)
- DMXL2 (Dmx like 2)
- DUSP2 (dual specificity phosphatase 2)
- ECHDC2 (enoyl-CoA hydratase domain containing 2)
- ELANE (elastase, neutrophil expressed)
- ENO2 (enolase 2)
- EREG (epiregulin)
- ESR1 (estrogen receptor 1)
- FLRT2 (fibronectin leucine rich transmembrane protein 2)
- FRY (FRY microtubule binding protein)
- G0S2 (G0/G1 switch 2)
- GADD45A (growth arrest and DNA damage inducible alpha)
- GC (GC vitamin D binding protein)
- GLIPR1 (GLI pathogenesis related 1)
- GOLGA8B (golgin A8 family member B)
- GPNMB (glycoprotein nmb)
- GSAP (gamma-secretase activating protein)
- GUCY1B1 (guanylate cyclase 1 soluble subunit beta 1)
- GUSBP3 (GUSB pseudogene 3)
- H1-2 (H1.2 linker histone, cluster member)
- HGF (hepatocyte growth factor)
- HLA-DRA (major histocompatibility complex, class II, DR alpha)
- HP (haptoglobin)
- IDS (iduronate 2-sulfatase)
- IGFBP2 (insulin like growth factor binding protein 2)
- IGFBP3 (insulin like growth factor binding protein 3)
- IL6ST (interleukin 6 cytokine family signal transducer)
- ITGAV (integrin subunit alpha V)
- KCNMA1 (potassium calcium-activated channel subfamily M alpha 1)
- KNG1 (kininogen 1)
- LTBP1 (latent transforming growth factor beta binding protein 1)
- LYN (LYN proto-oncogene, Src family tyrosine kinase)
- LYZ (lysozyme)
- ME3 (malic enzyme 3)
- METRN (meteorin, glial cell differentiation regulator)
- MMP9 (matrix metallopeptidase 9)
- MUC16 (mucin 16, cell surface associated)
- MXRA7 (matrix remodeling associated 7)
- NCF2 (neutrophil cytosolic factor 2)
- NDFIP1 (Nedd4 family interacting protein 1)
- NREP (neuronal regeneration related protein)
- ORM1 (orosomucoid 1)
- PDGFC (platelet derived growth factor C)
- PLAUR (plasminogen activator, urokinase receptor)
- PLCB1 (phospholipase C beta 1)
- PPBP (pro-platelet basic protein)
- PTN (pleiotrophin)
- RBP4 (retinol binding protein 4)
- REEP5 (receptor accessory protein 5)
- ROBO1 (roundabout guidance receptor 1)
- RRAGD (Ras related GTP binding D)
- SAMSN1 (SAM domain, SH3 domain and nuclear localization signals 1)
- SCARB2 (scavenger receptor class B member 2)
- SCD (stearoyl-CoA desaturase)
- SCG5 (secretogranin V)
- SDC2 (syndecan 2)
- SELENOP (selenoprotein P)
- SERPINA1 (serpin family A member 1)
- SERPINF1 (serpin family F member 1)
- SFRP4 (secreted frizzled related protein 4)
- SGCB (sarcoglycan beta)
- SRPRA (SRP receptor subunit alpha)
- SSR3 (signal sequence receptor subunit 3)
- STC1 (stanniocalcin 1)
- STEAP1 (STEAP family member 1)
- STXBP6 (syntaxin binding protein 6)
- TBC1D9B (TBC1 domain family member 9B)
- TF (transferrin)
- THBS1 (thrombospondin 1)
- THBS4 (thrombospondin 4)
- THY1 (Thy-1 cell surface antigen)
- TIMP3 (TIMP metallopeptidase inhibitor 3)
- TMEM259 (transmembrane protein 259)
- TNFAIP3 (TNF alpha induced protein 3)
- TREM1 (triggering receptor expressed on myeloid cells 1)
- TYROBP (transmembrane immune signaling adaptor TYROBP)
- VEGFA (vascular endothelial growth factor A)

Down-regulated or lower (95):
TBL1XR1, CCNA2, CTBP2, CENPF, NNMT, RRAS2, KIF20A, FZD7, TSKU, HSD17B2, MYO1E, USP22, TOX3, HSPA1A, CBR3, IGFBP4, HMOX1, PDLIM2, SLC16A3, WDR82, UBE2C, VAPB, MKI67, BASP1, SCAND1,
S100A7, ADGRG6, AURKA, TPD52L1, EIF6, TOP2A, H2AX, ATMIN, TAB2, CCNG2, COTL1, CDC20, NEK2, CSE1L, LY6D, CDC25B, SPRR1A, LAP3, RNPS1, DLGAP5, TIMM9, HOXC6, GLDC, PRKCD, LAD1,
LASP1, TXNRD1, CAB39, CRYBG1, KRT17, PSMD11, ABL1, GPX2, CDK19, MMP7, UBE2S, NUCKS1, TNPO1, GAL, TOB2, CYP1B1, GPSM2, KAZN, AKR1B10, CALML3, JARID2, ADO, HSPA8, RAB22A, MARCKS,
IGSF3, PUM1, LBR, PLK1, TFAP2C, HSPH1, ASPM, CCNB2, CLTA, LIMA1, HOXB7, MED1, TXLNA, DKK1, CENPA, ATG3, ERBB2, DNAJB1, GATA3, RARRES1
